Ipriflavone-1500 mg/kg in CMC-Rat-Liver-3d
Rattus norvegicus, Enrichr library DrugMatrix

Set type: genes differentially expressed in rat or human cells and tissues after a compound
Resource: https://ntp.niehs.nih.gov/drugmatrix/

Up-regulated or higher (318):
Abcb6, Abcc2, Abcd3, Acaa1b, Acaa2, Acadl, Acadm, Acads, Acadvl, Acat1, Acox1, Acsl1, Acsl3, Acsm2, Acta2, Adamts1, Adh1c, Adi1, Adora3, Adtrp, Auh, Agt, Agxt2, Ahcy, Aig1,
Akr1d1, Akr7a3, Aox1, Apoa5, Apoe, Arf5, Tat, Atf3, Atp5mc2, Atp5mf, Atp5pb, Atp5po, Azgp1, Baat, Babam2, Bag3, Bcap31, Bhlhe40, Bola1, Bola3, Bsg, Btg2, C1qbp, C4bpb, C5h1orf210,
Ca3, Ccnl1, Cdh17, Cdk1, Cdkn1a, Cebpa, Cela1, Ces1e, CES5, Cfl1, Chac1, Chchd3, Chka, Chkb, Cisd3, Cldn3, Cmbl, Col18a1, Comt, Cops4, Coq3, Cox5a, Cox7b, Cpeb4, Cpt1a,
Cpt2, Crat, Crem, Crot, Csad, Ctsc, Ctsd, Cyb5a, Cycs, Cyp1b1, Cyp2c22, Cyp2c6, Cyp2e1, Ddc, Decr1, Depp1, Dnajc15, Dstn, Dusp11, Dusp5, Ebpl, Eci3, Egfr, Egr1, Ehhadh,
Eif4a1, Emc3, Enc1, Ephx1, Ephx2, Erp29, Exosc4, Fabp7, Fads2, Fah, Fahd2a, Fgf9, Fos, Ftcd, Fth1, G6pc1, Gadd45a, Gamt, Gck, Gckr, Gclm, Gdf15, Gfm1, Ggh, Gjb1,
Got2, Grhpr, Grpel1, Gstm1, Gstt1, Gstt3, Hadh, Hadhb, Hao2, Hebp1, Herpud1, Hmgcr, Hmgcs1, Hoga1, Hp, Hpn, Hsd17b12, Hsd17b2, Hsd17b6, HSD3B, Hsd3b7, Hspa8, Hspb8, Hspe1, Id2,
Ier2, Ifrd1, Il1a, Insig2, Jtb, Jun, Junb, Khk, Klf6, Lactb2, Lamtor2, Ldha, Ldhal1, Ldlr, Lrp11, Map2k5, Mbl1, Mdh2, Me1, Mfsd2a, Mif, Mlycd, Mpst, Mrpl14, Mrpl16,
Mrpl17, Mrpl32, Mrps23, Mrps25, Mtarc1, Mtarc2, Myh9, Naxd, Ndel1, Ndufa5, Ndufb10, Ndufb8, Ndufs7, Nedd8, Net1, Nfe2l2, Nherf1, Ninj1, Nlgn2, Nme1, Nme2, Npm1, Nr0b2, Nr1h4, Ntmt1,
Nubp1, Nudt7, Orm1, Osgin1, P4hb, Pck1, Pcyt2, Pdia4, Pdia5, Pdk4, Pdlim1, Pef1, Pemt, Pex11a, Pgk1, Pgrmc1, Pgrmc2, Phb2, Phpt1, Pigr, Plekhb1, Plg, Plk2, Pnrc1, Ppcs,
Ppm1b, Ppp1r15a, Ppp1r3b, Ppp1r3c, Prdx1, Prdx2, Psma1, Psma4, Psma5, Psma6, Psmb7, Psmc2, Psmc4, Psme1, Rack1, Rbbp7, Rbp1, Rdh16, Retsat, RGD1561181, RGD1565157, Rnf139, Rpl10, Rpl10a, Rps10,
Rps11, Rps15, Rps17, Rps19, Rps3a, Rpsa, Sar1b, Sdf2l1, Sdf4, Sec11a, Sec11c, Selenof, Sephs2, Serpina3n, Sgta, Shmt2, Sik1, Skic8, Slc16a1, Slc22a7, Slc25a10, Slc25a20, Slc25a25, Slc25a3, Slc25a30,
Slc27a2, Slc2a2, Slc38a2, Smcp, Smim7, Sod1, Spon2, Spp2, Srsf11, Srsf5, Stradb, Suclg1, Sult1e1, Tarbp2, Tgif1, Timm10, Timm13, Tmbim6, Tmem14c, Tor1aip1, Tpst2, Tpt1, Trib1, Tsc22d1, Tsku,
Tst, Ttn, Tuba1b, Txndc15, Ube2b, Ugdh, UGT1A6, Ugt2b15, Uqcrc2, Use1, Vps25, Vps29, Wbp2, Ywhah, Zfp260, Zfp354a, Zfp36, Zfp36l1

Down-regulated or lower (282):
Hrg, Tmem150a, Tmem205, Ca5a, Clpp, Erlin1, Prodh1, Cyp3a18, Napa, Pnp, Arf4, Snw1, C2, Zfand6, Fabp1, Cyp2a2, Slco2b1, Ibsp, Pts, Csrp1, Eef2, Adhfe1, Aldh6a1, Havcr1, Serpina3m,
Stt3b, Atp5f1d, Ttc13, Glyatl2, Hal, Ugp2, Tram1, Atp5mc1, Lman1, Cxxc5, RGD1564906, Sult2a1, Mgat3, Papss2, Tacr1, Ddx6, Cops9, Gc, Ybx3, Mrfap1, Sc5d, Serping1, Igfbp3, Dpyd, Pecr,
Pttg1ip, Sdc2, F10, Fbxo7, Hspa5, Rad23b, Lage3, Coa5, Nlrp6, Fbp1, Lypla1, Mat1a, Serpina10, Sdhb, Lipc, Txn1, Eif4g2, Hnrnpm, Tmpo, Prph, Apoa2, Cpb2, Cavin3, Serpind1, Ergic1,
Parp16, Ccl6, Eef1b2, Tcp1, Tm4sf4, Hmgn1, Lamp1, Ptpn11, Tpcn1, C13h1orf115, Prkd3, Timm8a1, Cideb, Timm10b, Dmgdh, Ubl3, Rcl1, Mst1, C3, Esd, Sparc, Rpl23, Tbca, Fmo5, Aif1,
Fcna, Pkig, Man1a1, Cxcl12, Dhrs1, C1s, Sypl1, Ndufb7, Smpd1, Cth, Ehd1, Alb, Pon2, Pah, Rnase4, Hibadh, Clp1, Bckdhb, Cdh1, Serpina3c, Mtch2, Rab29, Spcs3, Slc38a4, Cyp3a9,
Rps8, Mrps35, Apoc1, Serf2, Gbe1, Ebp, Plpp3, Rnf10, Gusb, Srd5a1, Smad5, Canx, Lypla2, Hmga2, Slc10a1, Cyp2f4, Sumo3, Hnrnpk, Atp6ap2, Fetub, Cdo1, Mrps5, Nrep, Kdelr1, Itih3,
Aadat, Stac3, Dab2ip, Plbd2, Arg1, Capn15, Ang, Inmt, Trap1, Kank1, Tmed7, Adss2, Rida, Tgoln2, G0s2, Kynu, Carhsp1, Sft2d2, Copz1, C9, RGD1565889, Npc2, LOC679725, Marchf6, Tmem183a,
Son, Mpc1, Hsbp1, Abhd14b, Cd302, Azi2, Mpnd, Tmem176a, Kdelr2, Hprt1, Banf1, Lmbrd1, Txnip, Cdipt, Avpr1a, Itih4, Stat2, Msmo1, Pgap6, St3gal6, Plcg1, Cp, Rnf19a, Perp, Gk,
Cyp7a1, Bkgd, Kmo, Enpp3, Tm9sf1, Vdac3, Fmo1, Pxmp2, Maob, Orc4, Sub1, Abcc6, Prkar2a, Serp1, Amfr, Ccdc47, Ei24, Ethe1, Scp2, Faap24, RT1-Da, Tprg1l, Dynlt3, Prodh2, Dpp4,
Sert1, Creg1, As3mt, Otc, Asgr1, Cdv3l1, Cdc50a, Dhrs3, Ghdc, Mgat4b, Cfi, Cd14, Dars1, Pon1, Echs1, Xpo7, Gabarap, LOC120101643, Rarres2, Cd74, Nrbp2, Dgat2, Acss2, Pklr, Akr1c14,
Icam1, Cdc42, Gnmt, Gsta2, Upb1, Cisd1, Popdc2, Uso1, Lrp1, Apoa1, Cyp1a2, Ppa1, Stag1, Apcs, Mgst1, Acly, Wbp1l, Sult1a1, Uox, Alcam, Calm3, Sptbn1, Smim14, Atp5f1a, Tspan31,
Ankrd46, Glul, Cyp2c11, Ip6k1, Oas1k, Manbal, Pacc1
